Organism: Homo sapiens
Source: Harmonizome dataset NIBR DRUG-seq U2OS MoA Box Gene Expression Profiles
Set type: drug perturbation
Association: gene-drug perturbation associations by differential expression of gene following drug perturbation
Measurement: gene expression by RNA-seq

Increased expression (1):
- RPS16 (ribosomal protein S16)

Decreased expression (8):
TAGLN2, EIF5AL1, NOC4L, JPT1, TREX1, FKBP4, TOP3B, PRPF8

Set: AE-02-OC25_10uM
Dose=10uM, Caffeic Acid Phenethyl Ester (Novartis, 5281787)
Link: https://pubchem.ncbi.nlm.nih.gov/compound/5281787
